BB-85-NU70_1uM
Homo sapiens, Harmonizome dataset NIBR DRUG-seq U2OS MoA Box Gene Expression Profiles

Dose=1uM, Sotrastaurin, Protein Kinase PKC beta Inhibitors;Protein Kinase PKC alpha Inhibitors;Protein Kinase PKC epsilon Inhibitors;Protein Kinase PKC delta Inhibitors;Protein Kinase PKC theta Inhibitors targeting PRKCA, PRKCB, PRKCD, PRKCE, PRKCQ (Novartis, 10296883)

Link: https://pubchem.ncbi.nlm.nih.gov/compound/10296883
Set type: drug perturbation
Association: gene-drug perturbation associations by differential expression of gene following drug perturbation
Measurement: gene expression by RNA-seq

Increased expression (4):
- CETP (cholesteryl ester transfer protein)
- SEMA4A (semaphorin 4A)
- MYL1 (myosin light chain 1)
- PPDPF (pancreatic progenitor cell differentiation and proliferation factor)

Decreased expression (4):
ITGA7, OST4, PPME1, TGM2
